Gene set: CPC008 PC3 6H-ncgc00184830-01-10.0
Species: Homo sapiens
Database: Enrichr library LINCS L1000 Chem Pert
Set type: genes differentially expressed after treatment with a drug or compound
Resource: https://clue.io/

Up-regulated or higher (38):
NPHP4 RBM42 GTF2E2 ITPR1 JMJD7 CIAO3 MFNG IDUA TAOK2 MTA2 KIF2A IL17RC NOX4 KDM6A TADA3 LHCGR NPTN POU3F2 KRT5 DRD1 WSB2 CLCN4 CALU PTMA PLEKHH3
WNT7A COPS7B SPP1 HSPG2 C2orf68 C2orf72 NRXN2 COPS8 PLSCR2 NPAS2 MEAK7 PAGR1 KCND3

Down-regulated or lower (41):
EIF1AX, FAM149B1, CD6, CD84, BPESC1, FOXG1, RUVBL1, FBXO11, C2, PMP22, CHIC2, NOS3, TCERG1, KIF14, DCAF6, NRAS, BCLAF1, ARHGAP28, ASMT, PNLIPRP2, B4GALT4, ABHD2, BBIP1, SH3BP5, NNT,
AMACR, BCR, CREB1, CENPS, CENPM, NR2F6, LRP10, CENPC, BHLHE40, ALX3, EML3, STAT5B, NUSAP1, JADE2, ADA2, ATF1
